Organism: Homo sapiens
Source: Harmonizome dataset CM4AI KOLF21J CRISPRi Gene Perturbation Atlas
Set type: gene perturbation
Association: gene-gene perturbation associations by differential expression of gene A following perturbation of gene B
Measurement: gene expression by RNA-seq

Increased expression (226):
NPPA, ZGLP1, CD300A, SLCO2B1, UPB1, REP15, WDR93, ENTPD3, TRAF3IP3, RIMBP2, CIITA, ADRA1D, HTR4, OR2A14, SERPINA11, P2RY6, HNF4A, IFIT1B, STRC, ATP1A4, CA1, MGAM, BTG4, ADAM12, PCDHB4,
LRRC10B, TSGA13, TMEM176B, SPAM1, IGFL3, ENPP6, ASB15, CARD16, TMEM82, KCNE4, FGD2, CDH5, MS4A4E, ROBO4, HES7, HES3, GMFG, OLFM4, OR14A2, SFXN3, HCST, FAM90A1, UCP1, SP7, TRIM77,
GFI1, SUSD2, MUC5B, AADACL3, SKOR1, ADGB, SLC25A47, TOMM20L, SCNN1G, SLC6A19, ZC3H11C, STMN4, KRT81, FOXN4, SMLR1, PROC, TMEM40, TSPAN1, KCND3, MOV10L1, PNLIPRP2, PROP1, STRIT1, GNG5B, C20orf204,
DUSP29, SQOR, HAO2, C3AR1, ROPN1B, AVPR1B, FOXD4L5, LRRC73, SAA1, C10orf62, PTP4A1, OLAH, THPO, PRB2, FPR1, SLC22A14, NTRK1, GPR75, MSX1, DNASE2B, PLB1, RGS22, S100B, SPDYC, CCDC121,
RUNX3, TPTE, TLR7, S1PR1, SLC6A18, TMEM89, NPAS4, MRLN, OR56A1, OR56A4, CLDN34, AQP7, ARR3, KLF2, ADAM2, OAZ3, MR1, ARHGAP20, MT1A, FUT3, MST1, EPX, LPAR5, ALOX15B, SSU72,
SCGB1A1, TMEM132D, CYP4F22, HKDC1, PRH2, IDI2, EVI2A, HMGB4, MYLK2, NMBR, OPALIN, LMX1B, WNT2, PRSS38, B4GALNT1, SPATA4, CBX4, HUS1B, MAB21L2, RPA4, KLK12, EGR2, ITGA11, GDPD4, CLEC18B,
LRRC74B, AZU1, IL17B, SP6, GALNT9, KIF19, SERTM1, WFDC11, IL18R1, OR56A5, CHRDL2, SPAG8, CCDC87, PCDHGA11, MMP28, SMCO1, FOXP3, MSL3, C4BPB, AQP1, SYCE3, TMPRSS13, ANKRD2, NELL1, XCR1,
OC90, S100A3, PCIF1, RASGRP4, FCRL5, ILDR1, QDPR, DRAM2, KAT7, ITPRIP, DEXI, PLXNB1, CNOT8, HYDIN, LHFPL4, CDCA3, TOP3B, ALDOC, XRCC5, UNC5CL, EML6, KLF5, CKLF, ELL2, TUBGCP3,
WFIKKN1, MITD1, FAU, C9orf72, SHC4, ST3GAL5, AVL9, ARID1B, AGAP4, GYPC, NCBP1, KCNMB4, CDK11A, PUS7, LNPK, EFCAB11, MCCC2, PIWIL2, ITSN1, ZNF766, YPEL5, MSL2, RAB24, ZNF354C, DYNLT3,
USP7

Decreased expression (84):
ASB6, PPP1R3C, HGF, HYAL3, SPIDR, GAL3ST2, PDCL2, ALPK2, ACOT12, IFIH1, SLC22A7, MTHFD2L, RUNDC3A, SLC5A9, LURAP1L, PES1, MAP6D1, RIPOR3, ERVV-2, SPARCL1, FLT3LG, RSPH10B, NRROS, FAM78A, OLFML1,
DDA1, HLA-DQB1, TCAIM, TMEM42, RNPEPL1, PPM1A, CYTH1, NELFE, FAM43A, KLHL17, CCDC33, STRADB, CDS2, WDR83, ZNF549, PTPN3, CAPN13, RAB3A, RNF128, TUBB3, BRK1, HYAL1, IGSF22, DUOX1, CEP192,
HNRNPA1, SLF1, EIF3H, NEK4, PRSS3, BORCS6, SPMIP6, ITPKC, TMED6, RPL32, STX12, SGTB, SLC41A3, SLC16A3, DTWD1, SLC2A8, GAP43, PTPRG, ERN1, COL6A2, RASGEF1B, NAXD, ATP13A2, MYOZ1, JAKMIP1,
EIF3I, SELENOK, LRRC41, GPR135, SLC8A2, APOBEC3F, SLCO4C1, MOB3C, PCMTD1

Gene set: MANBA
mannosidase, beta A, lysosomal. This gene encodes a member of the glycosyl hydrolase 2 family. The encoded protein localizes to the lysosome where it is the final exoglycosidase in the pathway for N-linked glycoprotein oligosaccharide catabolism. Mutations in this gene are associated with beta-mannosidosis, a lysosomal storage disease that has a wide spectrum of neurological involvement. [provided by RefSeq, Jul 2008] (NCBI Entrez Gene Database, 4126)
